Set: 3d LS
Species: Rattus norvegicus
Database: Enrichr library TG GATES 2020
Set type: genes differentially expressed in rat or human cells and tissues after a compound
Resource: https://toxico.nibiohn.go.jp/english/

Genes (30):
- Anp32a (acidic nuclear phosphoprotein 32 family member A)
- Asf1b (anti-silencing function 1B histone chaperone)
- Ccnl2 (cyclin L2)
- Cdc20 (cell division cycle 20)
- Cisd2 (CDGSH iron sulfur domain 2)
- Cyp17a1 (cytochrome P450, family 17, subfamily a, polypeptide 1)
- Cyp8b1 (cytochrome P450 family 8 subfamily B member 1)
- Egr1 (early growth response 1)
- Enpp5 (ectonucleotide pyrophosphatase/phosphodiesterase family member 5)
- Epcam (epithelial cell adhesion molecule)
- Fabp5 (fatty acid binding protein 5)
- H2ax (H2A.X variant histone)
- Hnrnpu (heterogeneous nuclear ribonucleoprotein U)
- LOC100912041 (uncharacterized LOC100912041)
- Mcpt1 (mast cell protease 1)
- Mgll (monoglyceride lipase)
- Mtmr6 (myotubularin related protein 6)
- Ncald (neurocalcin delta)
- Nr1d2 (nuclear receptor subfamily 1, group D, member 2)
- Pabpn1 (poly(A) binding protein, nuclear 1)
- Ptgis (prostaglandin I2 synthase)
- Rbm39 (RNA binding motif protein 39)
- Setd5 (SET domain containing 5)
- Slc26a8 (solute carrier family 26 member 8)
- Spc25 (SPC25 component of NDC80 kinetochore complex)
- Tcf19 (transcription factor 19)
- Tiparp (TCDD-inducible poly(ADP-ribose) polymerase)
- Tmed3 (transmembrane p24 trafficking protein 3)
- Trim47 (tripartite motif-containing 47)
- Ube2c (ubiquitin-conjugating enzyme E2C)
